Organism: Homo sapiens
Source: Harmonizome dataset Carcinogenome Chemical Perturbation Carcinogenicity Signatures
Set type: small molecule perturbation
Association: gene-small molecule perturbation associations by differential expression of gene following small molecule perturbation
Measurement: gene expression by L1000 assay

Increased expression (1000):
NFKBIE, KCNK1, EZH2, GNAI1, CPSF4, INPP4B, CSK, NT5DC2, MCOLN1, LPAR2, RPL39L, PIK3R3, JADE2, CDK6, HOXA10, EML3, E2F2, CCS, DHX29, ETV1, PTGS2, POLD4, SATB1, BACE2, TGFB3,
GFOD1, KIT, GHR, TBX2, ANO1, CCDC85B, IL1B, BIN2, SASH3, BTK, PSMB8, NANOS3, HMG20B, BCL7B, MAMLD1, P4HTM, DUSP4, RASL12, MYLK, DYRK3, PLXDC1, DCUN1D4, FZD7, NFIL3, CREG1,
STAP2, LOXL1, DUSP14, DDR1, MSRA, MICALL1, NOSIP, SIPA1, DNM1, WDR7, VWA1, TESK1, PAF1, NOTCH1, FAT2, ZNF862, UBE2L6, SACM1L, MEST, LRP10, CTSO, EVL, C1QB, STIMATE, MAN2C1,
DEPDC5, PPARG, LRRC32, GSTZ1, KCTD11, CYTH3, MAP4K1, SIL1, NLRP2B, COL4A1, GAA, ITPKC, ZNF282, EHBP1L1, ZAP70, PCBD1, CHN1, STK10, PLCB3, BCL2, DAZL, MEN1, TEC, MINDY1, CD248,
DAAM2, FIS1, SZT2, ZFTA, CASC3, PRR14L, CPAP, ICAM1, SMARCD2, PLEKHO2, APOL1, PTPN6, DDX6, SGSM3, MDM4, PRUNE1, HSD17B3, SIRPG, PRDM5, REX1BD, CTAGE8, FIP1L1, EIF4G3, NR1H3, KDR,
KLHL21, ZBTB48, NIPBL, FMO1, LY6G5C, ISLR, SMTN, BMP8B, RPS6KC1, TBX4, LRCH1, TESPA1, MUC1, PRKCH, TSPO2, MAP7, RPAP1, TSC22D3, TMEM80, PNKP, CFHR5, MICAL3, ZCWPW1, SLC25A4, NIPSNAP1,
NENF, RGPD1, CDK7, CD81, HOXA11, CSPG4, OFD1, TCP11, TBC1D17, IDO1, EMID1, VEGFD, ZNF589, ERV3-1-ZNF117, PTCD1, C1QA, WNT2, SIRT3, CAPN1, RPP38, RUNX3, CNTRL, GCLC, AIM2, OSGIN1,
GNAT3, AMDHD2, TSPAN3, METTL18, TIAM1, IL15RA, GPR153, PAGE4, ZNF692, TBX5, ZBED5, PGR, LGI2, MMAB, ZNF212, HLA-C, COG4, OR1E1, PHKB, GARRE1, VSNL1, TCFL5, PRH1-TAS2R14, LSR, TRAPPC3,
FBXO38, YBX2, TXK, POLM, ADAM21, GZMB, MED15, BHMT2, C1QL1, UBQLN2, ARHGEF5, PLEKHA4, MAGEA8, THTPA, USP20, SOCS1, MRTFB, TDO2, MTRF1, DROSHA, PRR5, HCLS1, GPC1, LMF1, ZDHHC6,
RFPL2, ALDOC, NUDT9, CNTLN, NOTCH4, CFHR3, CUL1, MYC, NUP88, SCYL3, PCF11, SYMPK, ARHGAP4, GML, CCDC86, KAT6A, CETP, PEDS1, RRAGA, RFX3, FUT2, FAN1, TSC22D4, CLUL1, CPLANE1,
GAL3ST4, BDH1, ADAM29, OTUB2, APBA1, NID2, PSG5, RBMY1J, ZNF195, ABCD1, ATP7A, STAT5B, ZNF280D, PLA2R1, TRIM13, ANKRD12, ANKRD36C, VAV1, LRCH3, SPRY4, RAB4B, SCARB1, TUG1, SKAP1, CATSPERB,
GLI2, EYA3, SERPINB13, COXFA4L2, CHMP7, PRSS23, IQSEC3, CLCA2, MRPS2, ZNF510, CUL7, CYP4F11, SP4, EHF, EIF4A3, MAGED1, LRRK1, SPTLC2, TNRC6B, ARFIP2, ACOT13, TESMIN, RPS6KA1, NNT, CCDC15,
TMEM109, ARHGAP24, URGCP, RNF32, DUSP10, PDGFRB, PLCG2, HSPB3, KLHL22, MAGEA9B, DEF6, CPT1A, PLCL2, ZNF711, ZNF460, TCF7L2, GUCY1A1, ERCC5, C2CD2, CYP7A1, RIPK1, SLC15A3, TSBP1, OR2H1, ADH7,
ST14, EIF4ENIF1, BMP15, FGGY, NYNRIN, PNPLA6, ZNF574, MMP12, VAMP4, EVA1B, EHD1, NPY4R2, CEL, TERT, ASB4, DHPS, SYK, TCF7L1, GSTK1, PAX9, SLC30A4, VPS13B, TRAPPC14, OVOL1, EGFL6,
OPRPN, ZNF675, RABGEF1, KLRC1, NR1I3, NFKB2, ABCC5, NNAT, ZPBP, NLGN4Y, GM2A, CXCR4, CHRNA10, SLC17A2, ZKSCAN8, UPF2, SAP25, ADAM30, OLFML2B, PDHX, PLEKHS1, LAG3, DSG3, FASTK, TRIM58,
GRHL2, SDK2, EPHX3, QSER1, EDNRA, SH3PXD2A, CORO1A, PSD4, F2RL2, NEUROD4, STRA6, ZMYM6, ARSA, DRD5, RUBCN, KLHL26, SPTBN5, MCTP2, DNPH1, RAB27B, IRF9, FES, TRIM6-TRIM34, PSG6, ZNF75D,
UBXN6, CCR5, CD247, HDHD3, BPTF, ZNF254, FETUB, CTSL, CARD14, ARAP1, APOL6, SLAMF8, ADGRE2, KIFBP, IKBKE, WASF2, RNASEL, LCP2, CCDC186, TET3, FAM3C, SEMA7A, SLC15A2, CBR4, BUB1B,
CTSV, ZBTB25, KLF13, MIS18BP1, CIB2, SLC22A14, IFIH1, ATXN3L, MELTF, BPGM, ANGPT2, PBXIP1, IL11RA, GJA3, CHERP, CLMN, CNPY3-GNMT, GLT8D2, CYP2C19, DHX58, SOX30, MPPED2, HSD17B8, GCH1, SLC37A4,
DOCK6, KIAA0513, HIC1, DTX2, CABP5, CDK5R1, ITGA1, PDE1B, IGF2R, EXOC3, ENTPD3, CAPN5, ZNF813, BLTP1, HTR3B, ZNF407, ZBTB40, POLI, HAO1, PTN, DNTTIP2, ASCL2, MED24, ZFP91, EPHB2,
TSSK2, SPON2, POLR1A, UBE3C, KLC3, HOXA2, EGR4, SLC25A31, KRTAP2-3, TOP2A, TRIM52, FOCAD, KRT16, LGALS8, NUCB2, FKBP6, GCNT4, C8B, LIPE, ZNF141, PLEKHA8, CXCL13, TRMT1L, TNF, SLC38A10,
NRTN, PTPRJ, TMEM204, PTH2R, ITGB8, INPPL1, MAN1A2, ASIC1, HHAT, ORAI3, MMP9, TRIP11, TBL2, RAB1B, STMN1, VASH1, IDE, GMIP, LNPEP, CER1, HSPG2, FBN2, SLC6A16, ZNF225, DYRK1A,
CAPN11, SIK3, SH2D2A, IL36G, XRCC1, LEFTY2, SLC12A6, B3GAT3, CYB5R5, BUB1B-PAK6, BBS4, REC8, SSTR4, MYO9B, SSX4B, OSGEPL1, CCNE2, CYP11A1, DGCR6L, GPHN, PRKCQ, HERC3, EMILIN1, GSTA4, PCOLCE,
IL12A, SQOR, HSPB6, RHOH, MMP14, NFATC4, NCBP2, LATS1, CYP2E1, COL6A1, ZKSCAN7, TBP, ITGAX, FLT1, HGFAC, TRAF3IP3, GCM1, MBTPS1, AGBL2, NOTCH3, PPARD, NEU3, WNT4, CYP2A13, INSIG1,
PRSS22, ARPIN-AP3S2, NES, HTR1B, CRKL, KISS1, CD72, SGCB, SIGLEC8, LRRC31, PILRB, P2RX1, PIM2, AFF2, TRIM21, CCL8, SDC3, GPR17, PML, TRHR, SLC46A3, MPIG6B, GYS2, KIF21B, MCC,
PADI3, FOXO3, NRG2, TRPC6, CSH2, UBR2, PKP1, ZNF839, CTF1, DKKL1, GALK1, GALNT12, RLN1, PLEKHF1, TCHH, OR11A1, TIMP2, GPATCH2L, EPB41, SLC2A1, TTC21B, PSG2, MFAP4, AANAT, MS4A5,
KIAA0040, ANKRD34C, CSF2RB, CLIP2, ZNF22, ITGAL, PYGL, ZC3HAV1, ELP4, SNX19, PKDREJ, LEF1, LSAMP, TSHB, ZNF480, DUSP2, MAP3K8, SRC, APOL3, FAM135A, PARP11, LALBA, TMPRSS2, POLE2, TWSG1,
POM121C, TUT7, IHH, IAPP, LHFPL2, OAS2, ZNF507, EXOC6B, SVEP1, SYNRG, OR7A5, GADD45G, TULP1, GABRA1, ULK1, TRIM49D2, SEC31B, KRT75, NADSYN1, NSD1, CYSLTR1, GABRA6, CA9, NUDT2, TRPM8,
MARK2, SSX1, DNMT3A, STYK1, ADGRD2, TSPY2, NDUFV1, NFX1, EFNA2, ILRUN, SPAG7, NEURL1, TNK2, CDC42EP2, TCEANC2, MLLT11, ZBTB39, GLI3, SLC7A4, MTNAP1, CXCR3, SV2B, GUCY1B1, RFXANK, GABRR1,
IL2RB, UTY, PLCB2, TSSC4, CTDP1, BMP5, HPGDS, PTHLH, EFEMP2, EPHX2, LZTR1, GSC2, FHL2, PGPEP1, APBB3, GATA2, CYLC2, CHPF2, ADAM20, SPARCL1, HTR3A, TRAF3IP2, DAND5, SMURF1, ITGB4,
ENGASE, AVPR1A, RBM4B, TMEM259, UNC93B1, GPR132, MROH7, TRIM66, ZNF280B, CHRM2, NEO1, FGF7, SMG6, GALNT11, CALB1, CD40LG, PDIA5, RASSF9, SMR3B, PAQR5, CBX7, IQGAP1, ATP2A3, NGFR, BACH2,
HTR1F, CST1, PAIP1, SREBF2, ZP2, PPEF2, SLC17A7, TNFSF10, AGTR2, IGF1, ADGRA2, PCDHGA9, SERPINB4, LAMC3, NSUN7, LTB4R, CLDN14, INTS6, CCN4, SPO11, SPG11, SP140, SUSD6, BRAF, ZNF780B,
KDM8, MCPH1, FBXL7, NCF4, NOX3, IL1A, ITK, TBX19, RGL4, NAV3, HSPA2, LAIR1, PSMB9, ZNG1A, SLC22A17, AIPL1, OR1A1, ACAP1, PLAG1, SLC14A1, SPATA31A3, CITED1, KCTD5, RASIP1, ADCY10,
NXPH3, BATF, GGNBP2, PF4V1, SLCO2B1, IRF1, BNIP3, SAMD9, CXCL11, SH3TC1, SCAPER, CD36, ZNF33B, FOXH1, PAOX, GPR161, POU1F1, ZBTB44, PRSS58, CUL9, ARL17B, EXTL3, TRAPPC6A, NME8, HOXC10,
MLNR, STAT5A, DLL3, TNFRSF14, TRPM2, APOF, GPHRA, SRD5A3, SNAP25, ZBTB33, LOC107985101, IFNA8, ITPR1, IL21, MTARC2, FMO3, MVP, SIX1, SLC1A3, PDZD2, ZNF80, ZNF235, GPR87, CACNA1C, HDAC4,
ZNF318, STAT4, HLA-B, IQSEC1, HCFC1, MXD4, FYB1, CELA2B, BTG2, TEX12, SERPINB3, TOR3A, PER1, OR1G1, LMAN1L, OSBPL3, RAB40A, RIPOR2, GDF10, FAM107A, GOLGA6B, RBMXL2, PFKFB2, KRT6A, MAP4K2,
GOLGA3, KRT83, RERE, BDKRB2, RNPEPL1, CASKIN2, TDRKH, PDGFRA, CIC, CCDC81, HERC1, CNOT4, P2RY14, MAGEH1, LIME1, CXCR6, KLK1, CPNE2, PDE3A, GALK2, HSD3B2, VWF, CA8, VPS33A, RASL11B,
BCL2L14, ITFG1, CD38, CWC25, DENND1B, SIX2, MMP19, TRAPPC13, PCDH12, GFRA4, CCT6B, KAT5, BCAN, CFAP68, ITIH4, GABRD, SLC12A9, TMEM161A, CTSW, ABCA6, CHODL, ACOXL, TAC4, TAOK3, VWA8,
SMARCA4, FN3K, DGCR2, IL36RN, PLEKHG5, OR7A10, TRIL, HES2, XYLT2, GAPDHS, ATF7, CARM1, NXF3, TFIP11, SLC27A5, GNRH1, CD244, SPATA17, USH2A, PLA2G15, SPRR3, MEIS1, NSD3, EMC10, CCDC102B,
NUP205, MAGEC3, PLEKHA6, CHRNB4, GPATCH2, IFNA1, NAA11, LTA, CSN1S1, TBC1D2B, HIGD1B, ZBTB32, ANKMY2, CUZD1, PIBF1, IDUA, PITPNM3, CCDC68, ANO2, TREM2, SPRR2B, CDK3, MMP23B, TP63, PLAAT4,
ACAD10, TNS2, SLC6A8, FUZ, LIMA1, MFGE8, ASCC2, SH3BP1, CPA4, RTP4, ARID4B, GPT, BLCAP, GCNT1, ACSBG2, ABHD17B, DPYS, FGF23, PRDM1, TAF7L, GRAP2, HID1, LUZP4, VPS45, HPSE2

Decreased expression (837):
HERPUD1 HSD17B11 HAT1 SCAND1 EAPP SLC35F2 ENOPH1 ARID5B CDKN1B DNAJC15 FAIM ADI1 ISOC1 TOMM34 GOLT1B RAB21 HACD3 ZW10 PLK1 TCTN1 PSMG1 THAP11 NUP93 POLR2I ACAA1
CDC25B VAT1 MRPS16 TBPL1 TM9SF2 LSM6 HSPA1A TM9SF3 SLC25A13 RPIA ACOT9 KDM3A ASAH1 CAB39 SMNDC1 SRFBP1 YTHDF1 DNAJA3 GTPBP8 GNAI2 PTGES3 PECR TBCB PSMD10 MYBL2
PEG10 USP22 TSPAN4 CRYZ SNRPC HSPE1 PTPN1 SARAF YARS2 GNG5 ATIC ABL1 CRELD2 TATDN2 G3BP1 DGKD RRS1 CCNB1 SFXN3 PHKG2 SOAT2 EIF4EBP1 LDHD ALDH1A1 CDPF1
TSEN2 PCNA RBKS SNX7 HMGA2 CDCA3 RPS5 CD320 ARPC3 SYNE2 PCNP CIAO2B MTFR1 KATNB1 LAPTM4A SESN1 CDK4 PNO1 ANXA7 PPP2R3C DNM1L IGF2BP2 GPN1 TMSB10 CTNNAL1
IFRD2 NIP7 RPP30 EBNA1BP2 ANXA5 CAPZA1 RPP40 LAS1L MAP2K5 WDR12 MANSC1 LOC124907782 IARS2 HNRNPK RABEPK PGAM4 TLCD3A RRP12 TOR1A PRCP AXIN1 AGPAT5 HEATR3 CCNB2 ARL5A
DUSP3 RPL23A CENPA APOH RPE PPP1CB SLC25A32 SINHCAF HSPA1B SUCLG2 USP1 DYNC1I2 HEBP1 CDK5RAP1 VPS35 NDUFB4 NDUFA9 MAPK12 SLC5A6 DHRS7 EEF1E1 RNASE7 EEF1A1 RPS17 DDX47
PTK2 PLS3 ELOVL6 PPA1 MNAT1 RFC2 GFUS NDUFAB1 ARL8B ARL2BP FPGS SNRPF LYZ YWHAB GATC PPP1R3C DPYSL2 SMIM40 TMEM208 HS2ST1 FXN SDHB PRR13 SRMS DPM1
SDC4 SEC61B DNAJC5 LGALS1 TMEM231 CYP20A1 AASDHPPT NDUFAF4 PCMT1 GRPEL1 RAB32 RNASE2 DYNLRB1 RPS18 TULP3 IST1 CRY1 AAR2 SDAD1 FN1 BZW2 DUSP11 UBA2 RPL41 ERC2
CNDP2 GLOD4 PCBP1 STXBP2 XPOT CDCA8 SNX5 PIPOX PRR7 ADISSP POLR3E OXA1L RPS12 MRTO4 MRPL33 CNIH1 IMP4 GCFC2 S100A10 PDCL3 RPS10 RPS2 RALY RPS4X HIF1A
SELENOF AK4 DDX10 TMEM123 TUFM CSTF2 KRT8 HEATR1 HIKESHI UBE2C SPAG16 PSENEN SLC35A5 MCUB SEC61G LAP3 SETD6 SERPINE1 ARPC2 TEX10 PUM2 GPX4 EIF2S3 JUN MAPK13
USP13 IFT52 TNIP1 MSN PTMA GLTP SNX24 UQCC1 EMP3 UBE2E3 OLA1 PTTG1IP RETN YME1L1 TTC27 EXOSC5 CERK CEBPB TFPI2 KCMF1 ZZZ3 SEC23A PKIA NAE1 RPS24
SNRPB2 MORC4 SLC2A3 EMC8 SLC6A15 DNAJB4 ORC6 BLTP2 MUTYH NUDC TPX2 BABAM2 SGCE BFAR SPC25 AGTPBP1 MAGOHB FDX1 DGUOK MRPL57 MGST3 PRR11 FRAT2 AIMP2 RUVBL1
PFAS MAPKAPK5 TIGAR CIAPIN1 MPC1 PLEKHB2 NCKAP1 CCN2 CEBPG TMBIM6 NINJ2 ANAPC1 LOC112694756 RTRAF XRCC6 HJURP PSME1 PLEKHA1 AHR TIMM23 MCAT MAP1LC3B DENND1A COX5B PEBP1
PSMA6 PRPF4 CPVL PRKAR2A NDUFB8 COG2 TXLNA REEP5 NOP16 ELANE UTP18 PDSS1 XRCC5 CNBP POLR1G PSMD7 RPS3A SDHAF1 NHP2 ERLIN1 USP39 CBFB RNF5 LRRC41 RPLP1
CD58 CAPNS1 FTL PPP1R13B GNA11 NGRN ARHGAP29 PAGE1 SULT1A2 PRNP DTYMK KIF14 ACOT2 PDIA6 ARF3 STAU1 PSMA5 EVI2A IFNGR1 GSTM2 RPS23 TSR1 ABCD3 DHX57 MRPS35
SRSF9 ELOC ACTR3 RPF1 RRAS2 AKIRIN1 ANKRD10 INSIG2 POGLUT1 ATP6AP2 IKZF5 EI24 ACTL6A DOK5 NUDT21 PTCD3 ANO10 LSM5 GCC2 CENPI SERINC1 CFAP20 DENND5A AGPS NTAQ1
TUBB2B LRPAP1 TUBA1A WDR43 SNRPG CNOT9 ABHD10 SLC2A14 COPS8 MORF4L1 TPPP3 SLC27A6 ADSL POLE3 PTGFR DEGS1 GINS4 RAB11FIP5 RPL32 RAB4A NXPE3 CDA YWHAQ ZNF250 OGFOD1
CCP110 FAM171A1 CHORDC1 BCAT1 PPT1 MMS19 DDX19A GRWD1 COA7 GAPDH TROAP EIF6 MMP24-AS1-EDEM2 TMED7 KPNA3 MRPL39 RPS6KA2 NRSN2 CCN5 BIRC2 HSPBP1 POMK SMIM10L1 AKR1B1 CDC45
ARL6IP1 MCTS1 IL4R EIF3I KCNF1 RPL39 MTMR6 ATP1A4 ANXA1 ORC4 FKBP1C MCFD2 RBM39 GTF3C3 WBP11 ERP29 GMEB2 PON3 TUBB6 HAUS2 GHITM CACNA2D3 RPL7A CCL17 PTP4A2
GID8 TKT MAPRE1 SOAT1 URB2 SEC13 URM1 AHSG KPNA6 ITGB1BP1 COQ2 LEMD3 DNAJC9 RAB5IF MOSPD2 THAP4 TOM1L1 FAM222B FDFT1 GEMIN6 CWF19L1 TFB1M ACSBG1 AGAP1 ERH
MRPL18 RECQL FLCN DNAJB1 S100P NANS SRPK1 BCS1L KCNK12 SHCBP1 DIP2A RNF103-CHMP3 RPL7 ANXA2 AMOTL2 PLA2G4A DAZAP1 RAB5C BRD3 MRPL3 SRPRB SDCBP AAMP AVPI1 MRPL42
RCL1 ITM2B GNS TPM1 PPIA CAV1 GLDC UGCG UBIAD1 CCT5 PRPF38B ABCE1 SLC41A3 XPO1 RFK ZFAND1 TBC1D15 NSMAF HNRNPD CNN3 ZNF217 ASDURF USP6NL FRAT1 ADSS2
CRIM1 CAND1 MAP4K3 NOP2 UBE2NL NFU1 ACOT8 NOLC1 CENPB TTLL7 PAQR3 TMEM11 PDHB ZC3H15 PPP1CC OAT DENND10 GADD45B TIMM50 RNF4 SF3B5 ELAC2 METTL9 RWDD3 LMAN2L
APOB TMEM97 RPAIN GTF2H3 CNOT7 RPL37 VKORC1 PXMP4 ACSL3 CSGALNACT2 EXOSC8 TENT2 TUBA1C UROS APOA1 XPO6 JPT2 ATP8B1 CDKN2C CDIPT ZDHHC7 CHP2 STK16 ALDH3B1 MMD
ITIH2 TAOK1 NT5E COASY LRRFIP1 CHFR ACOD1 YIPF4 KARS1 CRABP1 PAM16 MAP4K4 KIF3A LRPPRC ASGR2 SMC3 UTP6 HIRIP3 DOCK4 HPD MRPS18B HGSNAT RNF220 RPL13A CHPT1
TCEAL9 DHCR24 GLRX3 POLR3K ANP32B PLPBP EPS8 M6PR EEF1A2 LZTS3 KIF23 TMBIM4 LSM3 TMEM43 SMG8 SULT4A1 SS18L2 CYB5R3 TGIF2 GGCX CRLF1 ATP5MC3 MXRA7 CERS1 PIH1D1
POLR2C TIMM10 BUB3 CYP4F8 EXOSC2 GFPT1 AGPAT4 G3BP2 DSTN TEDC2 CMPK1 SHQ1 PPP4C KRT7 FAR2 SPCS1 INHBE YIPF5 ASB9 HSD17B7 CCNC GREM1 COX6B1 ZC3H7A MLH1
LNX1 MTRR COMMD1 KANSL2 HOXA5 RAN ZNF611 CHST10 LMO3 TMEM14B TIMM8A SELENOW MSANTD2 TP53 RPN1 PACSIN1 FKBP1A ATRAID TUFT1 RAB11A CDKAL1 NCS1 LRRC49 TTI1 WWP1
CCT7 AZU1 NME7 POTEF HPRT1 CSE1L PXMP2 ASPHD1 SLC30A3 NABP2 IFT57 MAGT1 UNC50 GLT8D1 SMPD4 SLURP1 BMAL2 P3H4 RNASEH1 DDB2 STAMBP TCEAL4 BET1 DARS1 LRP3
JOSD1 SPAG5 GCSH MBIP LDB3 AK2 UQCRC2 ALDH7A1 TUSC2 TDP1 USP3 BCKDK NAGPA SNX15 AACS LOC128031832 FLT4 MRPL15 HHEX PSMD6 HEG1 PIMREG ENY2 BBIP1 PHB2
IMMT SMYD5 ETFB DLGAP3 HSPA5 HNRNPF IDH3B GDNF MOK KIFC1 SNRPB SKA1 RPL37A PPFIA2 CDKN2B LAMTOR5 TUBA1B PSME3IP1 RPL9 ACLY TRIB1 PPM1B PRUNE2 ZFP30 TARBP2
RRP9 PSMA7 BARD1 SH3BGRL3 TIMCC TCP1 BBX VANGL1 ARGLU1 CFP G6PC3 MTMR11 SCAMP4 PLK2 PPP1R9A MRPL23 CLTB DUSP8 TGOLN2 RIOX2 STOML2 OSBPL8 ZFR2 ARRB2 RABGGTB
PSPH PRPF40A COQ7 GPRC5A PPP3R1 EVI2B BMP6 SLC25A5 MT2A NUBPL MYLIP MED27 PFDN4 PCSK1N NDUFS1 BNIP2 EMC9 DZANK1 IARS1 FKBP14 TMEM164 DECR1 KHDC4 ERGIC2 ATF5
TFAM YARS1 ENO1 RPS15 TXNL4B TAGLN2 GMFB RDH14 THUMPD1 CYP24A1 SPDL1 INTS13

Gene set: CRCGN008_HEPG2_24H:P03
tricresyl phosphate 10.0 um perturbation at 24 h in HEPG2 (Carcinogenome)
